Organism: Homo sapiens
Source: Enrichr library Drug Perturbations from GEO
Set type: genes differentially expressed after treatment with a drug or compound
Resource: http://www.ncbi.nlm.nih.gov/geo/

Up-regulated or higher (264):
AADACL2, ACSBG1, ACTB, ACVR2A, ADA2, ADAMDEC1, ADAR, ADIPOQ, ADIRF, AEBP1, AGTR1, AKR1C3, ANXA2, ANXA9, APCDD1, APOC1, APOD, ASPRV1, ATP6V0B, AZGP1, BLMH, C2CD2, C3, C5orf46, CARD18,
CCDC80, CCL13, CCL14, CCL21, CCL8, CD1A, CD1C, CD207, CD63, CD74, CD81, CD99, CDR1, CDSN, CES4A, CFD, CFH, CILP, CIRBP, CLU, CMPK2, CNRIP1, COL1A1, COL1A2, COL3A1,
COL5A1, CPVL, CRAT, CSNK2B, CSTA, CTHRC1, CTSH, CTSK, DAPL1, DBI, DCAF6, DCN, DDB2, DDX5, DDX60, DGAT2, DMKN, DPT, DPYSL2, EEF1A1, EEF1A1P9, EEF1G, EGR1, EIF2AK2, ELMOD1,
EMB, ERMARD, F3, FABP4, FABP7, FADS1, FAM174C, FAU, FAXDC2, FBLN1, FBLN2, FCER1A, FCGBP, FLG, FLG2, FOXQ1, FTL, FTO, GABARAPL2, GABARAPL3, GDI2, GLRX, GLTP, GPAM, H1-0,
H19, H2AC6, HLA-A, HLA-DMA, HLA-DPA1, HLA-DQA1, HLA-DQB2, HLA-DRA, HLA-DRB1, HLA-DRB4, HLA-DRB5, HMGN2, HNRNPA1P10, HNRNPK, HPGD, HTRA1, IDE, IFI27, IFI44, IFI44L, IFI6, IFIT1, IFIT3, IFIT5, IFITM1,
IGDCC4, IL37, IRS2, JCHAIN, KCTD12, KDM5D, KHDC4, KPLCE, KRT10, KRT10-AS1, KRT2, KRT77, KRT79, KRTDAP, LAPTM4A, LCE1B, LCE1E, LCE2B, LCP1, LENG8, LHFPL6, LOC100131564, LOC100133583, LOC100505497, LOC100507328,
LOC284023, LOC93622, LORICRIN, LPL, LRP4, LUM, LY6G6C, LYZ, MFAP4, MGST1, MMP27, MPEG1, MT-CO2, MT-ND3, MT-ND4, MTCH1, MUCL1, MX1, MX2, MXI1, MXRA5, NACA, NDN, NPIPB5, NRN1,
NUAK1, OPHN1, PAQR7, PFDN5, PILRB, PIP, PKD1P1, PLIN1, PM20D1, PPIA, PRKAR2B, PSAPL1, PSORS1C2, PTMA, QPCT, RASSF2, RGL1, RPL12, RPL14, RPL17, RPL19, RPL22, RPL23A, RPL24, RPL31,
RPL32, RPL34, RPL36A, RPL36AL, RPL37A, RPL38, RPL39, RPL4, RPL41, RPL9, RPLP0, RPLP1, RPS11, RPS13, RPS17, RPS19, RPS20, RPS23, RPS29, RPS3A, RPS4Y1, RPS8, RPSA, RSAD2, RTN1,
S100B, SDHAP2, SEC61G, SERPINA12, SERPINF1, SFRP2, SLC31A2, SNAPIN, SOAT1, SOSTDC1, SPARC, SPINK5, SPRR2B, SPRR2G, SSR4, STARD7, SYNM, TEDAR, THRSP, TIMP2, TMEM167B, TMEM45A, TMEM91, TMSB10, TMSB4X,
TOMM7, TPRG1, TPSAB1, TPSB2, TPT1, TRIM22, TSC1, TSPAN8, TXNIP, USP9Y, VNN1, WFDC12, WFDC21P, XAF1

Down-regulated or lower (335):
ADIPOR1, ADK, AEN, AFAP1L2, AKR1B10, ALDH1A3, ALDH3B2, ALG6, AMD1, ANLN, APELA, AQP3, ARL6IP1, ARL8B, ARPC2, ARRDC3, ARRDC4, ATP2B1, ATXN2, BAZ1A, BCL2A1, BNC1, BNIP3, BTBD3, BZW1,
C19orf33, C5AR1, CA2, CCL3, CCN2, CCNA2, CCNB1, CCT3, CCT6A, CD24, CD55, CDC25B, CENPA, CEP55, CHSY1, CKMT1A, CKS2, CLIC1, CLPX, CMC2, CMTR2, CNFN, CNIH1, COL15A1, COL4A1,
COMMD8, CORO1C, CTR9, CTSL, CXCL1, CXCL10, CXCL8, CXCL9, CYP27C1, CYSRT1, DCD, DCUN1D3, DDIT4, DDX21, DEFB1, DEFB103B, DEFB4A, DNAJA2, DNAJB6, DNTTIP2, DPY30, DSC2, DSG1, DSG3, DUSP11,
DUSP6, DYNLT3, EAF1, EIF1AX, ELL2, ELOVL4, EOGT, EP300-AS1, EPHA2, EPR1, ERRFI1, EZH2, FAM110C, FERMT1, FGF7, FGFBP1, FHL2, FMO1, FOSB, FXYD3, GARS1, GBP2, GBP3, GINS1, GJB2,
GJB6, GLO1, GOLGA6L5P, GOT2, GPR15LG, GSKIP, GTF3C6, H2AZ1, HAS3, HCAR3, HDAC1, HIF1A, HIGD1A, HMCN1, HMGA1, HMGCR, HPSE, IAH1, IARS1, IER3, IFFO2, IGFBP4, IL1B, IL33, IL36G,
IVL, JMY, JUNB, KCNJ2, KCTD10, KIF11, KIF13B, KIF18B, KIF4A, KLK10, KLK11, KLK6, KPNA2, KRT14, KRT16, KRT17, KRT25, KRT31, KRT33B, KRT34, KRT6A, KRT6B, KRT6C, KRT71, KRT85,
KRTAP1-1, KRTAP1-3, KRTAP1-5, KRTAP11-1, KRTAP2-2, KRTAP2-4, KRTAP3-1, KRTAP3-2, KRTAP3-3, KRTAP4-1, KRTAP4-12, KRTAP4-2, KRTAP4-3, KRTAP4-5, KRTAP4-6, KRTAP4-7, KRTAP4-9, KRTAP9-3, KRTAP9-4, KRTAP9-8, KRTAP9-9, LCLAT1, LCN2, LDOC1, LGALS7B,
LMNB1, LNX2, LOC100505584, LOC100505880, LOC100507455, LOC100509764, LOC440434, LOC727751, LPCAT1, LTF, LY6D, LYPD3, MAFF, MANSC1, MAPK6, MCL1, MCUB, METAP1, MICALL1, MICU2, MIR21, MIR22HG, MIX23, MOSPD1, MPZL2,
MT1E, MT1F, MT1G, MT1H, MT1HL1, MT1X, MT2A, MTCH2, MXD1, MYADM, NAA50, NAMPT, NDEL1, NELFA, NNMT, NOA1, NOCT, NUDT15, NUDT19, NUMBL, NUSAP1, ODC1, OXSR1, PDLIM1, PFKFB3,
PGM2, PI3, PIGA, PIM1, PKM, PLA2G2A, PLAT, PLCD4, PLP2, PNLIPRP3, PPP1CC, PPP1R14C, PPP1R15B, PPP2R3A, PRMT3, PRR9, PRRG4, PRSS2, PRSS3, PRSS3P2, PSTPIP2, PTGFRN, PTTG1, PYGL, RAB10,
RAB38, RACGAP1, RAN, RGS2, RHCG, RND3, RNF11, RPL11, RPL22L1, RPTN, RRM2, S100A12, S100A16, S100A2, S100A7A, S100A9, S100P, SACK1D, SACM1L, SERINC5, SERPINB3, SERPINB4, SERPINB7, SFN, SH3PXD2A-AS1,
SHISA2, SLC19A2, SLC25A46, SLC26A9, SLC2A1, SLC39A11, SLC6A14, SLPI, SNHG19, SPIN4, SPINT2, SPPL2A, SPRR1A, SPTSSA, SRGN, STEAP4, TCHH, TCIM, TCN1, TENT5B, TGM1, THBD, TIMCC, TMEM117, TMEM154,
TMEM45B, TNC, TOP1, TOP2A, TUBA1C, TUBA3D, TUBA4A, TUBB2A, TUBB3, TUBB6, TVP23B, TXN, TXNDC5, TYRP1, UAP1, UBAP1, UBE2E3, UBE2G1, UBE2NL, UBQLN1, UBQLN2, UCHL3, UGCG, UPP1, VDAC2,
WASF1, WNT5A, XIST, YWHAQ, YWHAZ, ZFP36, ZNF185, ZNF750, ZPR1, ZWINT

Gene set: etanercept DB00005 human GSE41663 sample 2603
Study: GSE41663
